Organism: Homo sapiens
Source: Harmonizome dataset Tahoe Therapeutics Tahoe 100M Perturbation Atlas
Set type: drug perturbation
Association: gene-drug perturbation associations by differential expression of gene following drug perturbation
Measurement: gene expression by RNA-seq

Increased expression (100):
VCL, DDX1, LSAMP, PTPRD, FMN1, AKAP12, EXT1, NALF1, NRG1, IGF2, TLE4, ZSWIM6, PRKCA, MEIS2, LPIN1, THSD4, BCAS3, BICD1, LINGO2, VMP1, ANTXR1, NFAT5, DPH6, LRFN5, BPTF,
KLHL13, FNDC3A, SLIT2, THBS1, NPAS2, LPP, TCF7L2, TIMP2, PDE3A, ST6GALNAC3, PLPP1, PTPRM, RNF213, CRH, EGR1, RPTOR, SLITRK6, STK38L, STAT3, IGFBP3, TRIO, RAD51B, PDLIM5, GREM2, MYCN,
ACTG1, AUTS2, PTPRK, MYO1E, MSI2, DST, ASPH, MBTD1, RIGI, TPM1, DGKH, GLCCI1, MAPK10, PSD3, TAS2R14, MCL1, ITGAV, AGAP1, EIF2AK2, CUX1, GOLGB1, HNRNPC, SIK2, FERMT2, IMMP2L,
TENM4, TIMP3, TRIB2, TPM4, PLAT, SP100, DNM3, ANKS1A, PTPRE, SEPTIN9, FAM107B, LGR5, HOMER1, N4BP2L2, EXOC4, NCOR2, MYH9, ATXN1, RNF150, DACH2, PTEN, HMGA2, SMYD3, SETBP1, CDH10

Decreased expression (100):
- HSPA5 (heat shock protein family A (Hsp70) member 5)
- PTMA (prothymosin alpha)
- COL1A1 (collagen type I alpha 1 chain)
- NAMPT (nicotinamide phosphoribosyltransferase)
- GAPDH (glyceraldehyde-3-phosphate dehydrogenase)
- TPT1 (tumor protein, translationally-controlled 1)
- VIM (vimentin)
- RPL19 (ribosomal protein L19)
- RPS24 (ribosomal protein S24)
- RPL35A (ribosomal protein L35a)
- RPLP1 (ribosomal protein lateral stalk subunit P1)
- NME2 (NME/NM23 nucleoside diphosphate kinase 2)
- COL3A1 (collagen type III alpha 1 chain)
- LMNA (lamin A/C)
- NUCKS1 (nuclear casein kinase and cyclin dependent kinase substrate 1)
- KDM3A (lysine demethylase 3A)
- TAF1D (TATA-box binding protein associated factor, RNA polymerase I subunit D)
- RPL34 (ribosomal protein L34)
- EIF1 (eukaryotic translation initiation factor 1)
- RAD21 (RAD21 cohesin complex component)
- SCN9A (sodium voltage-gated channel alpha subunit 9)
- OGA (O-GlcNAcase)
- FAM13A (family with sequence similarity 13 member A)
- RPL36A (ribosomal protein L36a)
- TOP2A (DNA topoisomerase II alpha)
- FAM162A (family with sequence similarity 162 member A)
- RPL23 (ribosomal protein L23)
- RPL38 (ribosomal protein L38)
- TUBB (tubulin beta class I)
- SLC25A36 (solute carrier family 25 member 36)
- RPL31 (ribosomal protein L31)
- S100A6 (S100 calcium binding protein A6)
- SCD (stearoyl-CoA desaturase)
- HNRNPK (heterogeneous nuclear ribonucleoprotein K)
- YWHAE (tyrosine 3-monooxygenase/tryptophan 5-monooxygenase activation protein epsilon)
- HIF1A (hypoxia inducible factor 1 subunit alpha)
- WDFY2 (WD repeat and FYVE domain containing 2)
- NUP58 (nucleoporin 58)
- HELZ (helicase with zinc finger)
- RPS6 (ribosomal protein S6)
- RPLP0 (ribosomal protein lateral stalk subunit P0)
- CCDC47 (coiled-coil domain containing 47)
- GARS1 (glycyl-tRNA synthetase 1)
- NPEPPS (aminopeptidase puromycin sensitive)
- HSP90B1 (heat shock protein 90 beta family member 1)
- CD36 (CD36 molecule (CD36 blood group))
- ARF1 (ARF GTPase 1)
- G2E3 (G2/M-phase specific E3 ubiquitin protein ligase)
- RPL32 (ribosomal protein L32)
- SPAG9 (sperm associated antigen 9)
- HMGB2 (high mobility group box 2)
- RPS3 (ribosomal protein S3)
- RIOK3 (RIO kinase 3)
- RPS8 (ribosomal protein S8)
- SUCO (SUN domain containing ossification factor)
- CSDE1 (cold shock domain containing E1)
- LAMC1 (laminin subunit gamma 1)
- RPL27 (ribosomal protein L27)
- OTUD7B (OTU deubiquitinase 7B)
- DSCAM (DS cell adhesion molecule)
- SEC23A (SEC23 homolog A, COPII component)
- RPS27A (ribosomal protein S27a)
- RPS5 (ribosomal protein S5)
- PRKRIP1 (PRKR interacting protein 1)
- CALU (calumenin)
- IRF2BP2 (interferon regulatory factor 2 binding protein 2)
- PRR11 (proline rich 11)
- UBE2O (ubiquitin conjugating enzyme E2 O)
- AHNAK (AHNAK nucleoprotein)
- GPBP1 (GC-rich promoter binding protein 1)
- BIRC2 (baculoviral IAP repeat containing 2)
- RPS19 (ribosomal protein S19)
- KPNB1 (karyopherin subunit beta 1)
- MAP3K2 (mitogen-activated protein kinase kinase kinase 2)
- HAND2 (heart and neural crest derivatives expressed 2)
- CEP95 (centrosomal protein 95)
- MORF4L1 (mortality factor 4 like 1)
- NOP58 (NOP58 ribonucleoprotein)
- FKBP10 (FKBP prolyl isomerase 10)
- ARL6IP5 (ARF like GTPase 6 interacting protein 5)
- MMP12 (matrix metallopeptidase 12)
- RPL4 (ribosomal protein L4)
- RPLP2 (ribosomal protein lateral stalk subunit P2)
- PPP2R5E (protein phosphatase 2 regulatory subunit B'epsilon)
- WDR45B (WD repeat domain 45B)
- FTL (ferritin light chain)
- EYA1 (EYA transcriptional coactivator and phosphatase 1)
- FOXK2 (forkhead box K2)
- H1-0 (H1.0 linker histone)
- MARCHF6 (membrane associated ring-CH-type finger 6)
- PCDH9 (protocadherin 9)
- SLC25A37 (solute carrier family 25 member 37)
- KMT2C (lysine methyltransferase 2C)
- SRP72 (signal recognition particle 72)
- LUM (lumican)
- RASGRF2 (Ras protein specific guanine nucleotide releasing factor 2)
- H3-3B (H3.3 histone B)
- RPS11 (ribosomal protein S11)
- ADGRG6 (adhesion G protein-coupled receptor G6)
- QKI (QKI, KH domain containing RNA binding)

Gene list: Megestrol_CHP-212
Megestrol perturbation in CHP-212 cell line (Tahoe Therapeutics)
